Organism: Homo sapiens
Source: Enrichr library RummaGEO DrugPerturbations 2025
Set type: genes differentially expressed after treatment with a drug or compound
Resource: https://rummageo.com/

Up-regulated or higher (1271):
LRRC8E UQCC1 FBXO16 PANX2 FBH1 SIRPA ATP8B1 CDPF1 SLC22A17 IKBKB SELENOK SPARC NUPR1 KIF5C SEPTIN5 HDAC9 AP1B1 DNAJC1 EARS2 TENT5A UBXN6 BIN1 CXCL3 CALD1 GLIPR1
MECOM CALR EIF1AY TTLL11 SLC12A8 RCAN1 CYB5R1 CADM1 PNKD TRPC3 ARRDC4 MED8 RBMS3 TERF2IP PRICKLE2 SEC24D LNPK NABP1 SCPEP1 PTN BCAS3 GFM2 CPA4 USP9Y FAM167A
FOXP1 CLTCL1 GXYLT2 TRIB3 SND1 PSMC5 IL20RB SLC30A7 PROC ACSF3 IGFBP7 NECTIN3 CHAF1B WDR73 AARS1 TMEM167B GMPPA HSPA12A CCDC163 GARS1 BMP1 AMPD2 STX17 FAM133B LPAR1
TAF1D PSMD12 USB1 CHPF COPS7B EGLN3 SPANXN1 STC2 N4BP2L2 TOM1 C2CD2 SLC35F6 PRR16 TMEM39A UBE2H ZC3H7A CARD6 GZF1 ACSF2 GBE1 POLR3C RAB5C NGF ADGRL4 CA12
MYOM2 SNX18 MPV17L2 EYA4 TBC1D22A DYRK4 C3 EFCAB6 GSTM2 REPS1 RAB3IL1 SERPINE2 ZNF346 IGFBP6 METRNL PALLD CORO2A FTO GSDMD NSFL1C PDLIM2 SNTB1 PLAA METTL22 DAB2
MOK SPTLC3 DCTN4 CYB561 CMAS PTPRN2 VPS37A PRKAR2B PTPRG DYNLL2 MAGEA12 CLEC3B SNAP29 NKX3-1 GCLM CYP4V2 MBTPS1 ATG2B DDIT4 HKDC1 INTS10 DIS3 UBXN4 TXNIP PHTF1
HSPA1B BET1 CARS2 SLC22A4 BTN3A1 ZNF528 LYPD6 CISH DACT1 EFS HACE1 CFH THEMIS2 CLHC1 MCFD2 KRABD4 TMEM130 AP3S2 TANGO2 RELL2 TRADD VSIG2 RNF152 ADAM15 TSLIG3A
BLZF1 GPR161 MMP13 AKR1B1 RBL2 MESD ORC6 ABHD4 MTERF1 SETD4 CDH6 PSMB2 LURAP1L AREG PHKB ABCD4 OLIG2 MMP12 SLC7A2 PSG4 TXNL4B ALDH6A1 WRN P4HB ANKRD13A
RAC2 CPT1C NSUN4 TMEM154 AKAP6 PLAUR HPSE PIGA HSD17B4 SAMD9L PELI2 BLCAP RNF25 PHGDH PAMR1 FAM89A HOXD13 NIPAL3 HNRNPA3 GCLC TYRP1 ZFAND2A UFD1 NECAB3 MACO1
PDGFD ELL2 P2RX6 SPOCK1 EEF2 GGT5 DNAJC5 SULT1A2 ZNF286A SRP19 MOB3C MTMR4 SIKE1 FBXL20 ZC3H8 PES1 TRIM16 TNFRSF11B AIFM2 NAT9 TRIM27 SLC16A4 SHPK CROT TIMP4
MFSD2A ANKRD10 TTC8 RNF24 ERP44 DOCK11 OGFOD1 CORO2B CLMP IGFBP3 NFIL3 MGAT5 SERPINB2 EPB41L1 C1S UBFD1 SORD SLC25A38 TMOD1 PLEKHA4 SLC3A2 FYRD1 FST ANGPT1 DNPEP
CADPS2 PACSIN2 IL7R C20orf96 RHOQ STARD4 ARIH2 RWDD3 PRRC1 MOCS1 DYM SRGN TRMT10B ELOVL6 CEBPD WDR45 FLT3LG PAPSS2 CNN3 CYB5D1 SLC25A42 ZKSCAN7 ATP1A4 CTDSPL LRIG2
MTAP CD99 BRIP1 SLC22A5 TCF7L2 ITGB3 MARCHF9 TRIM2 CDR2 FOXN3 SMOX UCHL1 TPST2 SH3TC2 ULBP2 PCSK5 GPR176 SVEP1 C8orf48 TEX261 CLCA2 OXNAD1 OLFM1 PDXDC1 TRPA1
PSMD1 TIMP2 CRY2 NRSN2 TRMT2A HDGFL3 SLIT2 RAB36 SGSM3 TMEM198 TMEM214 NXF3 STK24 GLMN MMP2 DLC1 TSR1 MBNL3 COLEC12 SAMD9 ABI3BP KRTAP2-3 PRDX2 CDH11 BIVM
BDKRB2 GBP2 CTNNA1 DYNC1I1 SPANXD LRRN2 TXNDC11 EIF4H NFE2L2 PISD IFI16 DUSP10 ADAMTS16 MSN IARS1 STX16 SCML1 RTL6 HHIPL2 GCNT1 DNAJC25 PDE1C SLC10A7 EPHA4 PHETA2
NKX2-2 DUSP4 AEN TMEM268 PEX5 LITAF RCN1 TCEAL9 IPPK NYAP2 DOK4 TMEM192 RUSF1 PSME3IP1 SULT1A1 SERINC3 CANX SLC1A1 NEDD4 YWHAG RGS3 THBS1 HOXD8 DNAJC18 OSBPL2
VPS11 MAPRE2 PFKM NGLY1 CENPT ANGPTL2 PDGFRB ZNF189 SV2A ATP10A SPATC1L SRP72 PCBP3 KIZ FTH1 DOK1 PLPP5 NXPH4 SNRPD3 KDM5D MSTO1 C1R CYP4F2 BTBD6 KYNU
VAT1L GYG2 SLC7A11 MEIS3 TAC4 CKAP4 GDPD5 NAPB BRF2 ASMTL CHMP7 TRIM37 GSR LASP1 PINK1 KCNG1 TNKS AASS ADAMTS1 ABCF2 CHMP4B SNAI2 BCAR3 ZCCHC24 ZNF266
COX10 PHKG2 CLINT1 THY1 RAB13 LTO1 ASB1 PCDH1 GYPC ZNF671 SLC35C1 FBXO38 GRB10 LGALS9C PHLDB2 PLEKHO2 F2RL2 ATP10D AARSD1 BTN3A3 SRC NOP53 GFPT2 ARSG ZNF275
TNFRSF10B GGNBP2 CFDP1 GLRX FAIM2 TRIM4 BTN2A1 OXSM MBD1 IGSF8 INSIG1 DFFB BLVRB CERK GMDS EFEMP2 RASSF1 ALG2 TRIM35 NPC1 COX19 GORASP2 FAM107B ACBD3 TRABD2A
TCEA2 DSE OAF TMEM240 TMEM229B TFG JOSD1 ENPP2 PITHD1 CREB3L2 EMP1 ARFGAP1 NDRG1 GPRC5B CYTL1 OSER1 SPART FBN1 BET1L ARPIN-AP3S2 CLPTM1 STYK1 SHMT2 GRIK4 FXR2
PARP4 NAMPT KLHL21 NEO1 CDH13 DDIT3 TNFRSF9 LRP3 IL1RAP PMM2 H2BC9 IL1R1 KCNS3 ADAMTS12 TTC38 RFTN1 LZTS3 PPP3CA SLC23A1 PUM3 DPYSL3 ATP9A PITPNB PAX3 SEL1L3
FIP1L1 PTGFR UBA7 SMAP2 GNL3 SUPT7L COLEC10 FAN1 PSG8 PTGR1 MGST1 LARP6 IL17RC LZTFL1 STEAP2 SERINC2 LDOC1 SESN2 POLR3E HSPB8 TMED7-TICAM2 ACTR8 INSR PYDC1 UBR3
CCDC69 TUBA4A NAXD PTPN1 PARVA NEK1 U2AF1 ZNF667 SLC43A3 BACE2 CPED1 ANXA10 COL6A3 ZFP28 LTBR CYRIA PORCN GALNT9 CIRSR USP32 ZNF426 PAG1 SHISA3 PHEX CXCL8
ZSCAN25 TBC1D10A AVPI1 FTL DUSP3 GLE1 SEC13 SARM1 CPE TMEM79 ATF4 NBR1 PTPRR TPD52L2 CENATAC TAX1BP1 ENTPD7 INPP4B TFAP2C GAA MCPH1 WNT5B ALG12 RNF6 DGKG
PINX1 FRMD4B FAHD2A SPOCD1 COBLL1 COL8A1 CES2 ARL8A ARMCX3 OSBP SH3BP5L L3MBTL2 SLC2A10 LAPTM5 ZHX1-C8orf76 ACADVL PLCD1 PEA15 LHFPL6 ASPHD2 CTSL LIMCH1 TLR3 PSMD2 SLC7A5
CSDE1 RBPMS TRMU AKR1C4 KRT2 SCO1 KDELR3 TALDO1 CASP4 SLC33A1 TSC22D1 PPP2CB CCN4 CCDC80 RHBDL3 HM13 MX1 MXD1 ATP8B2 RBCK1 POFUT2 PLPBP LRRC41 ARFGAP3 ANKRD54
CXCL12 RABEP1 AMIGO2 SPON2 LMF2 SH3GL1 DDX52 OLR1 PAGE5 ACLY ZNF550 SLC6A6 RAB40B UBQLN1 RAB24 TSKU G6PC3 GPAT4 RCN3 NUDT18 PCDHB14 PITRM1 TBC1D2 HIF1A DCUN1D2
KCTD9 CEP41 CCN3 GK SLC25A23 SUPT20H VDAC2 DNTTIP2 KRT81 SLC1A5 AHCYL1 SEC61A1 FAM114A1 CDC42EP3 DDX49 TTLL12 PTX3 TGFBI P4HA2 BDH1 TMEM115 RNASE3 TBC1D20 USP21 ASPH
SRPX2 UST STING1 CERCAM LEF1 OBSL1 SQSTM1 NMT1 ALDH3B1 BMP2 MAP3K21 ACVR1 AKR1B15 PPM1K MTDH NRG1 BECN1 CCDC47 NDRG2 IL10RB ERLIN2 HYOU1 TCAF2 GPT2 INHBE
EIF4EBP1 WDR59 LRRFIP2 C14orf132 STON1 SLC2A3 ZNF521 SLC16A9 GCNT3 ZSWIM6 SH3TC1 EVI5L PLK2 RIN2 HMGCS1 UBXN8 PI4KB TBC1D19 ACO2 IFT74 SLC44A3 ZNF660 PSMD11 STARD3 RNF185
USP5 GSDME YBEY GPALPP1 CLCC1 FICD GLDN FKBP7 ZNF23 DNAL4 PLOD2 GPX3 APOBEC3G GPR108 FGF13 TLE4 NANS TRIM38 SPRYD7 HARS1 HTR7 EDEM1 XBP1 PJA1 LGALS3BP
FASTK PMAIP1 EPHX1 HSPA5 APOBEC3C EVA1A ZNF132 WBP11 SLC16A6 AP4B1 TACC1 GTF2F2 LOC102724560 MTURN GSAP KCTD5 ABHD5 ERCC3 COL1A2 TMEM208 AK5 PLXNC1 XPO7 NNMT GFRA1
CCND3 PTPRM SARS1 STX5 CRLF1 CDKN2B VLDLR HMOX1 CYLD CIRBP TMUB2 ELAPOR1 TXNDC15 GPNMB SLC12A4 CPEB2 BCAT1 TGFB2 BTN2A2 MTUS1 HLA-C TMEM161A OSBPL6 BACE1 LRRC47
HOOK2 FBXO32 POLR3D TOMM34 ZNF394 ACSL1 PFKFB3 PWP2 ARFGAP2 CLN8 BICC1 COG3 IFRD1 ALDH1A1 TMCO4 FKBP11 NUCB2 ZFAND5 ATG13 PDE4D MAGEC2 WWOX MAK16 ITGA1 DTD1
SMURF2 SCARF2 SLC31A1 SPANXB1 RBM48 MATN2 TRPC4AP PXDC1 LOXL2 TMEM59L DNAJC7 PHLDA3 SLC46A3 PHF1 UBC ETNK2 TMEM168 TAF1A KCNK1 HERC3 CNRIP1 RPN2 MAP1LC3B PELI3 HLA-B
DUSP12 PM20D1 SULF2 ZSCAN26 IL6ST CDH2 SPATS2 UTY HYCC1 SEC24A CYP2U1 GUCD1 SMAGP CSTPP1 RTCA GGT7 ATP6V0A1 DPYD ALDH2 ARNT2 MMP19 TWIST2 DRC9 FBLIM1 ZIK1
MID1IP1 DENND4C HSPH1 ZNF549 COPA BEND5 OR6C74 ZNF502 IL6 OSMR DHDDS ELAC2 OSBPL3 PDIA3 SEMA5A GATAD1 S1PR3 LRRC59 PRR3 SRPX TACR1 SEL1L AZIN2 TBX15 KITLG
ECM1 ZNF655 ELMO2 MMP3 LLGL1 CAMKK1 RARB LYPD6B G0S2 PYGO1 COL6A1 HERPUD1 GPCPD1 PPP1R15A CREG1 C1orf21 SARAF CRCP ARHGAP9 SLC2A1 DKK3 OSGIN1 CD33 WHR1 GMPPB
TIMP3 DNAJB4 DAAM2 SYNDIG1 LMAN1 TRIM26 ST3GAL1 CRELD2 TCF25 IRX1 EDIL3 NUB1 TBX3 KRTAP1-5 HSPA1A TMEM243 TSPAN9 C1RL CRELD1 TRIP6 NPLOC4 IKBKE CRTAP SNX21 MANF
SEC31A VEGFC NKIRAS2 DBT LUM WARS1 DCBLD2 PCOLCE AJAP1 ADAM9 SERPINH1 HOXD11 BST2 LONP1 ASS1 ZNF473 PLEKHM1 PGRMC2 PELO YBX3 ANKFN1 DNAJB11 DOK7 NMT2 KRIT1
P3H1 SNX29 HSPB3 CCPG1 PDIA4 RAB27A MAPK8IP1 TSPAN2 SNTA1 KATNB1 FOXF1 ZNF470 APOL2 ACSL5 SLFN5 GABARAPL1 PARP3 HMX1 KCNE4 SLC39A7 SLC43A1 SPTA1 PI4K2A TFPI2 VEGFA
RASSF2 ANXA1 GOSR2 TSLP GANAB MGLL PRR5L RNF166 SLC16A7 YARS1 ZNF512 ERAP2 ALG11 ABCB6 MAPKAPK2 ANXA6 RABL2B SMIM29 UFM1 CWC25 SEC23B EIF2AK3 LRP12 WIPI1 GMNN
CCDC71L CXCL16 FBXL7 PITX2 MLLT11 NPRL2 IPO13 MMP24 GFPT1 EPHB3 IQCB1 PLEKHF1 AAMP HSP90AB1 ZNF222 CD163L1 PXK LAYN NIBAN1 F3 ATF3 AMBP SRXN1 INPP1 DAGLB
VPS25 LHFPL2 INHBA CCDC43 ZNF367 MAPRE3 SP100 ACSS2 SLC39A14 TBXAS1 TUSC3 TMTC1 BMAL1 LONP2 TWIST1 CUL1 EXT1 TXNRD1 LARGE1 FKBP14 JUN RHBDD3 ZSCAN18 ASB6 SPIDR
PITPNA ZNF707 SEC14L2 DONSON HEBP1 ILDR2 CCDC28A KDM4A SHISAL1 MFSD1 PXMP2 IFI44 FBXO25 DPYSL4 MXD4 ZNF395 NQO2 SDF2L1 TENM3 BTN3A2 COPZ2 CHST1 SLC14A1 MAFF ZBTB21
DNAJC22 GABRB3 SLC7A8 TMEM47 RGMB PRNP HAPSTR1 HSPA9 ARMC9 PSMD3 AKT3 MYC PSMD6 LHX8 BIN3 ZNF3 R3HCC1 HSP90AA1 MTX3 KLF4 PRKAB2 SUSD2 UNC45A ALPK1 INTS9
P3H2 ARSL ARHGAP18 BMP7 ROBO3 NINJ1 CUL4A ODR4 ZRANB2 PPP2R5B MSX1 CHPF2 MPST PTGFRN RNF114 APOL3 NXPE3 SLC22A15 ATPAF2 RRP7A STRA6 PGBD5 DDR2 CEBPB PFKL
DNAJC3 SLC9A8 HLA-DMA TRIM22 COQ4 HEPHL1 CYBRD1 ZNF197 REEP4 MAP3K3 FBXO31 PPIF APPL2 SLC37A2 GBP1 PPIB TPM4 BDNF MMP14 ZBTB43 CAMK2G ARL4D DDRGK1 COASY GATA6
TNIP3 FLII CATSPER1 SOST DEDD2 ITGAX NPDC1 KIAA0930 ITPKC SLC27A1 NRN1 ZNF212 SRP68 RSL1D1 TRO PLEKHA2 CST7 CAPSL GADD45A CRMP1 PLEKHA3 METAP2 ATL1 HDAC5 WNT5A
IL12A SH3BGRL SLC7A1 FSTL1 NTF3 CCAR2 YPEL2 PLPP6 MCTP2 SLC6A9 NCK2 NDEL1 SERPINB8 RNASEL DIPK1A PCYT1A KREMEN1 NQO1 LOX LONRF1 RND3

Down-regulated or lower (1537):
ABCA10, ABCA3, ABCB9, ABCD1, ABHD15, ABLIM1, ABTB2, ACOT4, ACP7, ACTR3C, ACTRT3, ADA, ADAMTS15, ADAMTS8, ADCK1, ADGRG6, ADGRL2, ADM2, ADNP, ADNP2, ADO, ADORA1, ADPRH, ADRA1B, ADRA2C,
ADRB2, AFAP1, AFAP1L2, AFG2B, AGPAT1, AGPAT4, AGR2, AHNAK2, AIF1L, AJUBA, AKAP1, AKAP12, AKT2, ALDH1A3, ALDH7A1, ALDOC, ALG6, AMIGO1, AMN1, ANAPC7, ANGEL1, ANGPTL4, ANK1, ANKRD18B, ANKRD33B,
ANKRD63, ANLN, ANP32A, ANTXR1, ANTXR2, ANXA11, AP1S3, AP2B1, AP4M1, APEX2, APLP2, APOE, AREG, AREL1, ARHGAP19, ARHGAP24, ARHGAP26, ARHGAP27, ARHGAP45, ARHGEF3, ARHGEF35, ARHGEF39, ARHGEF5, ARHGEF6, ARL13B,
ARL4C, ARL6IP6, ARL9, ARMC8, ARRB1, ARSI, ARSJ, ARSK, ASCC1, ASIC2, ASPNAT, ASRGL1, ATE1, ATF5, ATF7IP2, ATIC, ATP1B1, ATP8B3, ATP9B, ATRNL1, AUNIP, AXL, B3GALNT1, B3GALT6, B3GLCT,
B3GNT5, B3GNT7, B4GALNT3, B4GALT6, BAIAP2, BAIAP2L1, BAIAP3, BANK1, BARX1, BCL2A1, BCL2L11, BCL7A, BCOR, BEGAIN, BHLHE41, BICRAL, BIRC3, BIRC7, BLTP2, BMP5, BMP6, BMP8B, BMPR1A, BMPR2, BOK,
BRI3BP, BUB1, BUB1B, BUD13, C10orf88, C18orf54, C19orf33, C1orf115, C1orf226, C1QL3, C1QTNF12, C2CD4C, C2CD4D, C2orf69, C2orf76, C6orf120, C6orf132, C8orf88, CA2, CA8, CABLES1, CABYR, CACHD1, CACNA1D, CACNA1H,
CACNA2D1, CACNG1, CACNG4, CACNG6, CALHM2, CALM3, CAMK2D, CANT1, CARD18, CASC3, CASK, CASP8, CASZ1, CAV2, CAVIN1, CBX1, CCDC106, CCDC121, CCDC169, CCDC74A, CCDC85C, CCDC92, CCL2, CCL5, CCM2,
CCM2L, CCN5, CCND1, CCNJ, CCNJL, CCSAP, CD164, CD24, CD2AP, CD59, CD68, CD83, CD99L2, CDAN1, CDC14A, CDC25B, CDC50B, CDC7, CDCA5, CDCA7, CDCA8, CDCP1, CDIN1, CDK19, CDK2,
CDK5R1, CDKN2C, CDV3, CDX2, CENPA, CENPI, CENPO, CENPV, CENPVL3, CEP43, CEP55, CEP57L1, CEP85, CERS6, CES1, CFAP144, CFAP300, CFAP418, CFAP90, CFAP91, CGAS, CHDH, CHEK1, CHEK2, CHFR,
CHKA, CHN1, CHRAC1, CHRM4, CHRNA4, CHRNA5, CHRNB1, CHST10, CHST7, CHSY1, CHURC1-FNTB, CKB, CKMT1A, CLDN1, CLDN3, CLDN4, CLDN7, CLIC3, CLMN, CLVS2, CMTM7, CNDP2, CNNM1, CNNM2, CNNM3,
COCH, COIL, COL11A1, COL4A5, COL9A3, COLGALT2, COMMD3-BMI1, COXFA4L3, CPLANE2, CPM, CPNE7, CPNE8, CRABP2, CRACD, CRACR2A, CRACR2B, CRHBP, CRIP2, CRLF3, CRPPA, CRYBG1, CRYZL2P-SEC16B, CS, CSGALNACT1, CSPG4,
CSTF2T, CTBP2, CTBS, CTDSP2, CTPS1, CTR9, CTSC, CTSV, CUBN, CUX2, CWF19L1, CX3CL1, CXADR, CXCL1, CXCR4, CXXC5, CYB5R2, CYFIP1, CYP1B1, CYP20A1, CYP26C1, CYP27C1, CYSTM1, DAAM1, DACT2,
DAG1, DBNDD1, DBNDD2, DCAF8, DCBLD1, DCPS, DDAH1, DDAH2, DDB2, DDR1, DDX43, DENND5B, DEPDC7, DEPP1, DEPTOR, DGAT2, DGKE, DHRS3, DIAPH2, DIO3, DIPK1B, DIPK1C, DISP2, DLGAP1, DLGAP5,
DLK2, DLL3, DLX6, DMKN, DNA2, DNAI1, DNAJA4, DNAJC14, DNAJC9, DNASE1L1, DNM1L, DOCK4, DPP3, DPY19L2, DPYSL2, DRC10, DRD1, DSG2, DTNB, DUSP2, DUSP22, DUSP9, DUT, DZIP3, E2F5,
E2F8, ECEL1, ECH1, ECHDC1, ECHDC2, ECHDC3, ECT2, EDARADD, EDN1, EEF1AKMT2, EEIG1, EEIG2, EEPD1, EFHC2, EFHD1, EFNA1, EFNA5, EFNB2, EFR3B, EHD1, EHD4, EHHADH, EID2, EID2B, EIF2AK1,
EIF3K, EIF4G2, EIF5A2, ELF3, ELFN1, EMB, EMC10, EML4, ENDOD1, ENOSF1, ENPP1, ENPP4, ENTPD1, ENTPD5, ENTR1, EOGT, EOMES, EPB41L2, EPB41L4B, EPC1, EPCAM, EPHA2, EPHB4, EPHB6, EPN2,
EPOP, EPS8L2, ERCC6L, EREG, ERG, ERGIC1, ERLIN1, ERMAP, ERMARD, ERMP1, ERO1A, ERRFI1, ESPL1, ESPNL, ESRP2, ESX1, ESYT1, ETS2, ETV1, EXO5, EXOC6, EZR, F11R, F2R, F2RL1,
F8A1, FA2H, FAABTP, FAAP100, FAAP24, FABP5, FAHD2B, FAIM, FAM135A, FAM162A, FAM171B, FAM174B, FAM177A1, FAM184A, FAM241A, FAM3C, FAM43A, FAM76B, FAM81A, FANK1, FAR2, FAXC, FBL, FBXL17, FBXO17,
FBXO2, FBXO27, FBXO43, FBXO5, FBXO6, FCHO2, FGD6, FGF11, FGFR4, FIBCD1, FIG4, FIGN, FIGNL1, FMNL3, FNBP1L, FNDC1, FOXA2, FOXB1, FOXC2, FOXL1, FOXN2, FOXQ1, FRA10AC1, FRMD3, FRMD5,
FRMD8, FSCN1, FUNDC1, FUOM, FUT4, FZD5, FZD6, FZD9, FZR1, GABBR2, GAL3ST1, GALC, GALNT1, GALNT10, GALNT11, GALNT12, GALNT15, GALNT2, GALP, GANC, GAREM1, GAREM2, GARIN2, GAS2L3, GASK1B,
GATA2, GATA5, GBGT1, GBX2, GCA, GCFC2, GDA, GDE1, GDPGP1, GFY, GGCX, GJA3, GJB2, GJB6, GLB1L2, GLCCI1, GLDC, GLMP, GM2A, GNA12, GNB1, GNE, GNG5, GNPTAB, GOLM1,
GPC6, GPHN, GPR150, GPR27, GPRC5A, GPRIN2, GRAMD1C, GRB7, GREB1L, GRHL3, GRIN2A, GRK5, GSN, GSPT2, GSTA4, GSTO2, GTF2H5, GTF2I, GTF3C2, GTF3C6, GULP1, H2AJ, H2AX, H4C15, HABP4,
HAP1, HAPLN3, HAS3, HDAC1, HDAC6, HELLS, HENMT1, HERC4, HES2, HES4, HEYL, HHEX, HIF1AN, HMCES, HMGA1, HMGA2, HMGB3, HMGN3, HMX3, HNF4G, HNRNPA0, HNRNPF, HNRNPH2, HOMER2, HOXA1,
HOXA3, HOXA5, HOXB13, HOXB3, HOXB4, HOXB5, HOXB6, HOXB8, HOXB9, HOXC10, HOXC11, HOXC12, HOXC13, HOXC6, HOXC9, HS2ST1, HS3ST6, HSD17B12, HSPA2, HSPA4L, HTATSF1, HTR1B, HTR1D, HYLS1, IARS2,
ICA1L, ICAM1, ICE2, ID1, IER3, IFIT1, IFIT2, IFIT3, IGF1R, IGF2BP1, IGFBPL1, IL11RA, IL13RA1, IL17RB, IL18, IL33R, IL6R, IMMT, IMPA1, INHBB, INPP5A, INPP5F, INTS15, INTS6L, INTU,
IPO4, IRAK1, IRAK1BP1, IRAK2, IRF2BPL, IRF6, ISLR, ISOC1, ISYNA1, ITGA2, ITGA3, ITGA6, ITGB2, ITGB4, ITGB5, ITM2A, ITPK1, ITPKB, ITPRIP, ITPRIPL1, ITPRIPL2, JADE2, JAG2, JAM3, JPT1,
JPT2, JUP, KAT2B, KAT5, KCNC3, KCNH4, KCNJ12, KCNK13, KCNK5, KCNK6, KCNQ2, KCNQ5, KCTD1, KCTD7, KDM1A, KDM1B, KHDRBS3, KIAA1549L, KIF11, KIF1A, KIF20B, KIF23, KIF26A, KIF4A, KIFBP,
KIFC1, KISS1R, KL, KLF10, KLF11, KLF3, KLF6, KLHL14, KLHL4, KLHL42, KLHL5, KMT5B, KNSTRN, KPNA5, KPTN, KRR1, KRT15, KRT18, KRT8, KRT80, LACTB2, LAGE3, LAMA5, LAMC2, LCA5,
LCLAT1, LDLRAD3, LFNG, LGR4, LHX1, LIFR, LIMA1, LIMS2, LIN28B, LINGO1, LIPG, LIPH, LLPH, LMCD1, LMNB1, LOC102724023, LONRF3, LPCAT2, LPCAT4, LRFN1, LRFN5, LRIG3, LRP11, LRP5, LRRC1,
LRRC15, LRRC20, LRRC28, LRRC57, LRRC61, LRRC8B, LRRCC1, LSM14A, LSR, LTB, LTBP1, LTBP3, LXN, LYAR, LYNX1, LYSET, LYSMD4, LZIC, MAL2, MALL, MAMDC2, MAN2A1, MANEA, MANSC1, MAP10,
MAP4K2, MAP7, MAP7D2, MAP9, MAPK11, MAPK15, MAPK1IP1L, MAPK8IP2, MARCHF8, MARCKSL1, MARVELD1, MATCAP2, MAZ, MBOAT1, MCM10, MCM3, MCM6, MCM7, MCTP1, MED29, MEF2C, MEIS2, MELK, MEPCE, MERTK,
METRN, MFAP2, MFGE8, MICB, MICOS10-NBL1, MINPP1, MIPOL1, MIS18BP1, MMACHC, MMP16, MPPE1, MRPS34, MRTFB, MSH2, MSL1, MSL2, MSL3B, MSRB3, MST1R, MT1A, MT1E, MTG1, MTHFD1, MTM1, MTMR9,
MUC5B, MVB12B, MX2, MXRA5, MXRA8, MYADM, MYBL1, MYBL2, MYEF2, MYEOV, MYH15, MYL12A, MYL9, MYLIP, MYO1B, MYO5C, MYO6, MYOM1, MYORG, MYPN, MYRIP, N4BP3, NAB1, NALCN, NALF2,
NANOS1, NCAPG, NCAPH, NCBP2, NDST2, NDUFB1, NEBL, NECAB1, NEGR1, NEK11, NEMP2, NES, NETO2, NEU3, NFATC2, NFE2L3, NFIA, NFIB, NFKBIA, NGEF, NHLRC2, NIPA1, NIPSNAP1, NIPSNAP2, NKAIN2,
NKRF, NKX6-2, NLRX1, NME5, NMI, NOG, NOL4, NOMO1, NOS1AP, NPTN, NR2C1, NR2F2, NRARP, NRIP3, NRP1, NSMCE4A, NSUN7, NT5DC1, NT5E, NTNG2, NTS, NUAK1, NUDT14, NUDT19, NUP210,
NUP62CL, NUP98, NXN, NXPH2, OAS3, OASL, OCLN, OCRL, ODF2L, OGDH, OIP5, OLFM2, OLFML2A, OOEP, OPHN1, OPRD1, OSBPL10, OSBPL11, OSBPL1A, OSTM1, OTUB2, OVOL2, P3H4, PABIR2, PABPC4,
PAF1, PAGR1, PAK4, PANK1, PAQR4, PAQR7, PARD6B, PARP2, PATZ1, PAX2, PBDC1, PBX3, PCDH20, PCDH7, PCDHA12, PCDHA13, PCDHB16, PCDHB6, PCDHB8, PCDHGA5, PCLAF, PCOLCE2, PDCD2, PDCD2L, PDCL3,
PDE10A, PDE3B, PDGFB, PDLIM1, PDSS2, PEAR1, PERP, PEX10, PEX13, PEX7, PF4V1, PGAM5, PGAP2, PGAP4, PGM2L1, PHC2, PHF10, PHF13, PHF14, PHF19, PHF6, PHF7, PHKA1, PHLDA2, PIAS3,
PID1, PIGO, PIGV, PIK3CB, PIK3R3, PIM2, PIP4K2C, PIP4P2, PITPNC1, PKN2, PKP1, PKP2, PKP3, PKP4, PLA2G7, PLAAT1, PLAC8, PLAGL1, PLAU, PLBD1, PLCE1, PLCL2, PLCXD1, PLEK2, PLEKHA1,
PLEKHA7, PLEKHG2, PLEKHG4, PLK4, PLPPR3, PLS1, PLTP, PMS1, PNMA1, PNMA3, PNRC2, PODXL, PODXL2, POLA2, POLE2, POLE4, POLR1E, POLR2D, POMT1, PON3, PPARG, PPFIBP2, PPL, PPM1H, PPM1L,
PPP1R11, PPP1R13B, PPP1R14A, PPP1R1B, PPP1R3D, PPP2R2C, PPP2R2D, PPP2R5A, PPP2R5D, PPP3CB, PRAME, PRC1, PRDM8, PRG2, PRICKLE1, PRKAA2, PRKAR1B, PRKCH, PRKCSH, PRKCZ, PRKG2, PROS1, PRR13, PRR35, PRRX2,
PRSS12, PRSS16, PRSS22, PRXL2A, PSMC4, PSTK, PTBP1, PTEN, PTGDS, PTGER4, PTGR2, PTGR3, PTMA, PTPN12, PTPN20, PTPN3, PTPN6, PTPRH, PTRHD1, PUM2, PXDN, PYGO2, QNG1, QPCT, RAB11FIP1,
RAB26, RAB3D, RAB3IP, RAB4A, RAB6B, RABGAP1L, RABIF, RADX, RAP1GAP2, RAP2C, RAPGEF5, RASD1, RASD2, RASGEF1A, RASGRF2, RASGRP2, RASL10B, RASSF8, RBM24, RBM3, RBP1, RBP4, RBP7, RCAN3, RCC1,
RCOR1, RCOR2, RCOR3, REEP3, REXO2, REXO5, RFX5, RGS17, RHBDD1, RHCG, RHOD, RHOF, RHOU, RHPN2, RIBC2, RIGI, RIMKLA, RIN1, RIOX1, RIPK4, RIPOR3, RNF128, RNF135, RNF144A, RNF146,
RNF149, RNF157, RNF182, RNF217, RNF26, RNF38, RNLS, RORA, RPP25, RPRD1A, RPS16, RPS6KA1, RPS6KA4, RRM2, RTKN2, RTTN, RUMY2, RUMY4, RYR1, S100A4, S100PBP, SACK1H, SAMD1, SAMD13, SAMD4B,
SARS2, SATB2, SAYSD1, SCD, SCML2, SCNN1A, SCO2, SCRN1, SDC1, SDHAF3, SDHAF4, SDR16C5, SELENOV, SEMA3C, SEMA3E, SEMA3F, SEMA4B, SEPTIN10, SEPTIN6, SEPTIN9, SERPINA1, SERPINB1, SERPINB9, SERPINE1, SESN1,
SETD9, SFMBT2, SFR1, SFRP1, SFRP5, SFTPA2, SFXN2, SFXN4, SGO2, SGPL1, SGPP1, SH3BGRL, SH3BGRL2, SH3YL1, SHC1, SHC3, SHH, SHTN1, SIDT2, SIGIRR, SIN3A, SIRT1, SIRT2, SIRT5, SKAP2,
SLC10A3, SLC12A2, SLC12A6, SLC12A7, SLC16A14, SLC16A3, SLC16A5, SLC17A5, SLC25A12, SLC25A15, SLC25A16, SLC25A21, SLC25A40, SLC25A43, SLC29A1, SLC29A2, SLC2A13, SLC2A9, SLC30A1, SLC35A1, SLC35E3, SLC35F2, SLC35F3, SLC35G1, SLC37A1,
SLC37A4, SLC39A10, SLC39A4, SLC40A1, SLC45A1, SLC47A1, SLC4A11, SLC4A8, SLC52A3, SLC5A6, SLC60A2, SLC66A3, SLC68A1, SLC6A15, SLC6A17, SLC6A8, SLC9A2, SLC9A7, SLCO1B3, SLCO4A1, SLF2, SLFN11, SLFN12, SLFN13, SLITRK2,
SLITRK6, SMAD1, SMAD3, SMAP1, SMARCA1, SMC6, SMIM1, SMPD2, SNCA, SNURF, SNX10, SNX14, SOCS6, SORBS1, SORBS2, SORL1, SOS1, SOWAHB, SOWAHC, SOX17, SOX18, SOX21, SOX4, SP4, SPA17,
SPATS2L, SPC24, SPDL1, SPIN4, SPINT1, SPINT2, SPOCK3, SPOPL, SPPL2A, SPPL3, SPRED2, SPRY1, SPRY4, SPRYD3, SPTSSB, SQOR, SRCIN1, SSPN, SSTR5, SSX2IP, ST6GAL1, STARD8, STAT3, STAT5B, STAT6,
STEAP1B, STIM2, STK26, STN1, STOM, STOX1, STPG1, STRBP, STX11, STX2, STX7, STXBP2, STXBP5, STYX, SULT4A1, SUPT16H, SUPT5H, SUSD1, SUSD3, SUV39H1, SUZ12, SVIL, SVIP, SWAP70, SYCP2,
SYNCRIP, SYNM, SYP, SYPL1, SYT1, SYT17, SYT8, SYTL2, TACC2, TAF1B, TAF5, TAFAZZIN, TARBP1, TBC1D12, TBC1D25, TBC1D30, TBC1D8, TBCB, TCEA3, TCEAL1, TCF12, TCF7L2, TCHH, TCP11L1, TDRD5,
TDRKH, TENT5B, TENT5C, TES, TFCP2L1, TFR2, TGM2, TGOLN2, THBS3, THNSL2, THSD4, THSD7A, TIMELESS, TIMM21, TIMM50, TIMM8A, TLCD1, TLE3, TLNRD1, TM4SF1, TM7SF2, TM9SF4, TMC6, TMC7, TMCC1,
TMEM102, TMEM106B, TMEM135, TMEM150A, TMEM156, TMEM185B, TMEM220, TMEM237, TMEM248, TMEM25, TMEM254, TMEM26, TMEM39B, TMEM41A, TMEM44, TMEM9B, TMPO, TMPRSS2, TMT1B, TMTC4, TNF, TNFAIP2, TNFAIP3, TNFRSF10A, TNFRSF10D,
TNFRSF11A, TNFRSF1B, TNFRSF21, TNK1, TNNI3, TOB1, TOB2, TOR4A, TOX3, TP53I3, TPBG, TPCN1, TPD52, TPK1, TPRG1L, TPX2, TRAF3IP2, TRERF1, TRIB2, TRIM21, TRIM28, TRIM59, TRIM6-TRIM34, TRIM65, TRIM69,
TRIM7, TRIP4, TRNP1, TRPS1, TRPV2, TSPAN13, TSPAN15, TSPYL1, TSPYL5, TSTD1, TTC13, TTC27, TTC28, TTC31, TTK, TTL, TUBB2B, TXNL4A, TYMS, TYSND1, U2AF2, UACA, UBAP2, UBE2D4, UBE2E2,
UBE2R2, UBE2Z, UBXN2A, ULK2, ULK3, UNC13B, UNC5C, UNC93B1, UNK, UPK1B, USP4, USP40, VAMP8, VARS1, VASH1, VASP, VAX1, VCL, VIM, VMA21, VPS18, VPS26B, VPS35L, VPS37B, VPS8,
VRK1, VSIG10, VSIR, VSTM1, VWA1, VXN, WASF1, WBP1L, WDHD1, WEE1, WLS, WNT10A, WNT7B, WNT9A, WSB2, WT1, WTIP, WWC1, WWTR1, XK, XKR8, XPR1, XXYLT1, XYLB, YAP1,
YEATS4, YPEL1, YWHAH, YY1, ZBED5, ZBTB10, ZBTB14, ZBTB2, ZBTB24, ZBTB42, ZBTB44, ZBTB45, ZBTB5, ZC3H12B, ZC3HAV1, ZDHHC14, ZDHHC15, ZDHHC21, ZDHHC23, ZDHHC4, ZFP36L2, ZFYVE1, ZMAT1, ZMYND10, ZNF146,
ZNF185, ZNF214, ZNF229, ZNF239, ZNF268, ZNF30, ZNF318, ZNF329, ZNF33B, ZNF354C, ZNF365, ZNF367, ZNF391, ZNF41, ZNF436, ZNF449, ZNF518A, ZNF518B, ZNF546, ZNF569, ZNF571, ZNF595, ZNF607, ZNF641, ZNF677,
ZNF689, ZNF695, ZNF780A, ZNF780B, ZNF784, ZNF787, ZNF813, ZNF879, ZNHIT6, ZSWIM5, ZWINT, ZXDA

Gene list: GSE142210 4 V 5 PANOBINOSTAT HUMAN
Study: GSE142210
